ANXA7
Homo sapiens, CM4AI KOLF21J CRISPRi Gene Perturbation Atlas, Harmonizome

Up-regulated genes (270):
AAMP, ABCA10, ABCC9, ACTA2, ADGRD1, ALKAL1, ALOX15B, ALOXE3, ANKRD62, ANKS4B, AP2A2, APOD, ASCL5, ASGR2, ASZ1, ATPAF2, BABAM2, BCL2L11, BCL6, BEND3, BMP10, C11orf91, C7, CADPS, CAPN9,
CAPS, CARD6, CCDC6, CCR3, CD1C, CD200R1, CD48, CD68, CDADC1, CDH10, CDKL4, CENPQ, CEP97, CFAP61, CFAP97D2, CHRFAM7A, CHRNA10, CHRNG, CIMIP7, CKAP5, CLEC4C, CLIC5, CLTCL1, COX7A1, COX8C,
CPA2, CPSF4, CRH, CSAG1, CSF1R, CSTL1, CTAGE4, CTSO, CXCL1, CXCL2, DCAF4L1, DHX32, DLX3, DMAC2L, DNAJC5G, DPH7, DSC2, DSG1, EBI3, EHF, ELAVL4, ELMO3, EPCIP, ERAP2, EVI2A,
EWSR1, FAM131C, FGF23, FLRT3, FOXR1, GAGE10, GALNT13, GALNT9, GCGR, GH2, GJD3, GMNC, GPR22, GREP1, GRIN3A, GRM1, GRM6, H1-6, H3C15, HELB, HES4, HIGD1B, HMGCLL1, HMX3, HNRNPR,
HSD17B2, HSF5, IGFBP4, IKBKB, IL16, IL33, INKA1, IRAG2, IRF4, IRF8, IRX4, ITGA11, ITGB3, ITGB5, KCNA7, KIF11, KIF2C, KLF2, KLHL6, KNG1, KRTDAP, KY, LECT2, LGALS8, LHX2,
LOC124900467, LRATD2, LRRN4, LSM4, LYZ, MAD1L1, MCFD2, MEIS2, MFAP5, MIP, MMEL1, MMP28, MOSMO, MRPL51, MSMP, MYL9, MYMK, N4BP3, NBN, NDUFB1, NKAPL, NOTCH2NLR, NOTO, NPFFR1, NPIPB8,
NRSN1, NUP62, OR2AJ1, OR5B2, OR7C1, OR9Q1, OTOF, P2RX2, P2RX6, P2RY6, PABPC1L2B, PCDHB1, PCDHGA12, PCDHGA3, PCDHGA4, PCDHGA7, PDE4C, PDE6A, PEAK3, PGBD2, PGBDF, PLVAP, PPEF2, PPL, PPP2R5A,
PRAP1, PRDM11, PRELID3B, PRKCI, PRPH, PRSS55, PTGIR, PTH2R, PVALEF, QRICH2, QSER1, RAPGEF5, RBM44, RBM46, RIPPLY2, RLN1, RNASE1, RNASE11, RNF26, RPEL1, RPL12, RPL32, RRP8, RTL1, S100Z,
SAA4, SAE1, SAMD5, SAR1A, SELENOV, SF3A1, SGCG, SH2D4B, SH2D7, SIX3, SKIL, SLC11A1, SLC12A5, SLC27A3, SLC48A1, SLC6A20, SLC8A3, SMG9, SMIM35, SMKR1, SP4, SPANXN3, SPATA25, SPHK1, SRGN,
SRPK3, STING1, SVOP, SYCP2, SYT13, TBATA, TBPL2, TBX6, TGM1, TGM2, TH, THEM6, THSD1, TMEM121, TMEM215, TMEM235, TMEM35B, TMPRSS6, TNR, TOP6BL, TPPP, TRIM17, TRMT11, TRPA1, TSC2,
TSKU, TTC29, TYRP1, UBFD1, VMO1, VTN, WDR64, WEE2, WFDC10A, WNT3A, XIRP2, ZAR1, ZC3H12D, ZNF211, ZNF560, ZNF630, ZNF703, ZNF750, ZNF823, ZNF843
